# CPC008 HCC515 6H-ncgc00182380-01-10.0

Organism: Homo sapiens
Source: Enrichr library LINCS L1000 Chem Pert
Set type: genes differentially expressed after treatment with a drug or compound
Resource: https://clue.io/

Up-regulated or higher (50):
DTL, DICER1, ITGB3, MELK, CLN3, HFE, CASKIN2, UTP14A, CENPC, ANKRD12, IGHM, ERLIN1, NREP, HSP90B1, EP300, HOMER2, POLD4, BNC2, LYRM1, PHGDH, NPC1, ANK2, EML3, APOE, HSPH1,
ANKRA2, APEH, PTK2B, ERGIC3, BAX, CCL25, CCNF, BCLAF1, CD81, ZNF586, SMC1A, BSPRY, SH3BP5, LILRB3, ALDH1A3, ALDOB, PMM2, CEP97, SYNGR3, HEMK1, FOXC2, CDHR1, CNTN1, PMAIP1, TMEM258

Down-regulated or lower (35):
AAK1 ABR ANGEL2 ARHGEF4 ATF7IP ATN1 CADM4 COPS7B COPS8 CPNE3 CRB1 DDR2 DNTTIP2 EIF4B EPB41L1 EYA2 GABBR2 HSPG2 HUNK HUS1 IDH3A KIR3DL1 LDLRAP1 MOG NOX4
NPAS2 NR1H2 ODAD2 P2RY13 P2RY14 P2RY2 RBCK1 RECK SYNRG TNFRSF25
